# Ptrf KO mouse GSE43561 sample 3105

Organism: Mus musculus
Source: Enrichr library Gene Perturbations from GEO
Set type: genes differentially expressed after knockdown, knockout, mutation or overexpression of the named gene
Resource: http://www.ncbi.nlm.nih.gov/geo/

Up-regulated or higher (296):
Krt7, Lpcat1, Rpl37, Apoa2, Psap, Rpl28, Ppia, Cox7a1, mt-Nd1, Itm2b, Ttr, Fabp3, Rps9, Grina, Sftpc, Ets2, Eln, Echs1, Ca4, Ndufa2, Stfa1, Igfbp5, Ly6a, Use1, Rpl18a,
Cdc42ep4, Serpina1b, Bgn, Hopx, Tgfbr3, Arf6, Rpl26, Pln, Lox, Pdk4, Adrb2, Hsd11b1, Nppb, Dusp1, Pmvk, Plp2, Vdac1, Uqcrc1, Tshz1, Nop53, S100a1, H2ac7, Fkbp5, S100a11, Chil3,
Serpina3n, Sgk1, Sod2, Ctdsp2, Rpl3, Atp5pd, Ip6k1, Cdo1, Uqcrh, Ndrg2, Stfa2, Ubl3, Serpina1e, Eif3f, Ly6c1, Igf2, Casc3, Srsf5, Aldh2, Rpl10a, Cd59a, Prpf18, Ptp4a1, Atp2a2, H2ac10,
Aldoa, Bri3, Rps24, Rpl19, Egr1, Cav1, Npm3-ps1, H6pd, Laptm4a, Cytip, Hpgd, Rpl9, Cdkn1a, Eif1, Rps25, Map3k6, Hint1, Krt15, Wfdc2, S100a6, Apoa1, Cox6a2, Rps5, Siva1, Bltp3b,
Gapdh, Npm3, Psenen, Rpl7a, Rps2, Copg2os2, Tmem50a, Cebpb, Cldn4, Mxd4, Mmp2, Klf6, Rgcc, Ddit4, BC100530, Rpl23, Rps12, Eif4ebp1, H19, Acot13, Pnpla2, Msln, Ager, Rpl27a, Reg3g,
Edn1, Hspa8, Atp1b1, Dpep1, Slc48a1, Trim8, Fga, Errfi1, Ubg, Uba52, Hba-a1, Klf2, Myl2, Cldn5, Inmt, Napsa, Tnni2, Selenbp2, Acta1, Gpx3, Ndufab1, Spop, Col4a2, Retnlg, Eif4h, Hspg2,
Flvcr1, S100a9, Myl3, Rps19, Cox4i1, Ltf, Mocs1, Gm6548, Rpl31, Pdpn, Klf13, Herpud1, Tnnc2, Nsa2, Ldha, Angptl4, Acot1, Cyp2f2, Tprg1l, Lpl, Mapkapk2, Cops9, Cox7a2l, Ramp2, Plpp1,
mt-Nd4, Igfbp6, Zfp36, Sesn1, Tns1, Ahnak, Rps14, Rpl12, Actn2, C3, Fgg, Gpi1, Rps15, Maf1, Adgrf5, Serinc3, Mt1, Rpl36a, Rpl35, Ech1, Gm4832, Mknk2, Cox8b, Cldn3, Cavin2,
Ndufa3, Myh8, Psca, Sema7a, Rpl18, Atp5po, Rps10, Appl2, Gas6, Tgm2, 2410006H16Rik, Klf9, Emcn, Serpina1d, Ly6e, Acer2, Pcbp2, Depp1, Gsto1, Mylpf, Cxcl15, Cers2, Ndufa6, Hyal2, Ppib,
Eno3, Bex3, Csrp3, Rps16, Dgkd, Atp5mg, Sod1, Rplp2, Slc34a2, Cbr2, Pgm2, Nfkbia, Sftpb, Gm12816, Rpl34, 2900060B14Rik, Zfas1, Arpc2, Hint2, Scgb3a1, Gata2, Rps7, Csrnp1, Sult1a1, Txnip,
Apoe, Camk2n1, Rpl39, Cish, Dnaaf10, Rps3a1, Rabac1, Ankrd1, Upk3bl, Coxfa4, Anapc16, Fos, Scara5, Tsc22d3, Ptgis, Uqcrc2, Arg2, Ubb-ps, H2ac13, Actc1, Trp53inp1, Mgst1, Gm6988, mt-Co2, Ndufa7,
Igfbp3, Nupr1, Serping1, Ear4, Myl1, Mat1a, Mb, Pid1, Ahsg, Cotl1, Tnnc1, Rpl32, Cox6b1, Atp5f1b, Rps21, Cstdc4, Pim3, mt-Atp6, Sftpa1, Idh3g

Down-regulated or lower (304):
Acta2, Sypl1, Scarf2, Krtcap2, Agrn, Thbd, Caprin1, Emp1, Hey1, Aplp2, Ripply3, Cst3, Tmsb4x, Slc25a5, Tcf21, Hbb-bs, Tmem184b, Mlf2, Tax1bp3, Csrp1, Tril, Lyz2, Irx3, Cyb5b, Retnla,
Akr1a1, Col6a1, Rpl41, Rnpepl1, Mfge8, Slc38a5, Samd9l, Ddx39b, Mfap4, Idh2, Zfp36l1, Sptssa, Arl1, Pomp, Erh, Atp5mc3, Scd1, Socs2, Fth1, Tmem147, H3c13, Map2k3, Lurap1l, Tmprss2, Bscl2,
Eif5, Gyg1, Atp1b3, Cd81, Eif3i, Vps29, Fstl1, Pdlim1, Klhdc10, Hnrnpab, Loxl1, Rasa1, Ccn2, Ccnd1, Maged1, Ywhab, Rps3, Cd164, Pon1, Morf4l2, H3f3b, Rn18s, Amfr, Cblif, Vps28,
Zfand3, Crip2, Atp1a1, Meox2, Nrarp, Elovl5, Mir503hg, P2ry14, Myl9, Npc2, Dram1, Tceal9, Pdia3, Lyve1, 2310022B05Rik, Spon2, Ybx1, Actg2, Polr2g, Laptm5, Suds3, Jpt1, Ptges3, Hnrnpc, Igfbp7,
Sh3bp5l, Psmc2, Myl6, Dpysl2, Arl6ip1, Psmc4, Tuba1a, Lamp3, Srsf2, Dlk1, Fermt2, Ednra, Zyx, Syvn1, Mbnl1, Ostc, Tacstd2, Rab15, Psma4, Snai2, Sumo1, Skp1, Oaz1-ps, Nrep, Brd3,
Tubb5, Akap12, Psma2, Ginm1, Cggbp1, Hbb-bt, Atp5if1, Tpm1, Atp6v1e1, Ehd4, Abhd17c, Cdr2, Chi3l1, Tmbim6, Pigx, Acbd3, Ptp4a2, Prdx4, Isca1, Ppp2ca, Nbdy, Mrpl14, Rbx1, Vcl, Copb2,
Tmem200b, Cdc16, Fkbp9, Mapre1, Irf2, Spcs1, Ttc13, Tubb6, Ckb, Olfml3, Myl12b, Ilk, Nckap1, Hdgf, Dpt, Ube2o, Vps35, Hacd3, Ctsh, Hoxa5, HIST1H2AP, Ubxn1, Msantd4, Lbh, Abca3,
Tmed10-ps, Cdc42ep3, Tmsb10, Pcolce2, Hbb-b2, Rsad2, Arrdc4, Uqcr10, Col3a1, Rpl38, Lrp10, Prnp, Bag1, Col1a2, Plrg1, Rab11b, Dynlt3, Phlda1, Ift43, Ifitm3, Pgs1, Rap1b, Pgp, Dazap2, Niban2,
Tpm4, Wbp2, Pitpna, Exoc8, Wnt2, Mest, H3f5, Cdkn1c, Fkbp4, Rab5c, Gja1, mt-Cytb, Llgl2, Sort1, Tgfbi, Sem1, Cavin1, Rps27l, Ddah1, Xbp1, Lasp1, Arl8a, Rab2a, Tmem176b, Polr2l,
H1f2, Lcn2, Calcrl, Matr3, Ifitm2, Emp2, Col4a1, P4hb, Prkacb, Alas2, Cstb, Eef1a1, Gstm2, Aqp1, Col16a1, Mrps24, Sec61g, Ubb, Maged2, Lyz1, Rps26, Col5a1, Ift20, Mgp, Rps29,
Mab21l4, Serpinb6b, Cpm, Scgb1a1, Tagln2, Iscu, Hmgn2, Mtch1, Tbca, Rpn2, Tmem254, Ppp1r3c, Scnn1g, Ppic, Paip2, Ahsp, Trf, Sec13, Septin11, Lmo4, Nptn, Mrps18c, Rplp1, Rps8, Degs1,
Tuba1b, Gabarap, Pdgfa, Esam, S100a10, Lgals3, Cldn18, Suclg1, Glo1, Lypla2, Dmac1, Dstn, Slc25a3, Cdc42ep2, Gde1, Sif1, Nmt1, Fhl1, F2r, Chchd10, Npm1, Tnfaip1, Ifi27l2a, Pabpn1, Fkbp1a,
Nme1, Osbpl9, Akap5, Gja4

Study: GSE43561
